Gene list: Carbonic Anhydrase Ix Ph GSE123856 1
Species: Homo sapiens
Database: Enrichr library RNAseq Automatic GEO Signatures Human
Study: GSE123856
Set type: genes differentially expressed between conditions of a GEO RNA-seq study

Up-regulated or higher (250):
AARSD1 AATF ABCC2 ABCF2 ACACA AFG2A AHSA1 AIRIM AKR1B10 ALDH1B1 ALKBH2 AP000275.65 ARIH2 ASB13 ASF1A ATF7IP ATP6V0A2 AUTS2 AZGP1P1 BAG2 BLMH BRIX1 BYSL C11orf86 C11orf98
CABLES1 CCDC86 CCT5 CDC25A CDK5RAP1 CEBPZ CENPV CHAC2 CHCHD4 CHORDC1 CIAO1 COA7 COQ8A CTPS1 DCAF13 DCTPP1 DDX10 DDX21 DDX31 DDX56 DESI1 DFFA DHX33 DIS3L DKC1
DLAT DLX1 DLX2 DNAJA3 DNAJC11 DOCK2 DPAGT1 DPH2 EARS2 EEF2KMT EIF2B3 EIF2B5 ELOVL6 EXOSC2 EXOSC7 FARSB FASTKD2 FGF2 FKBP4 FKBP5 FOXI1 FOXRED2 FTSJ3 GCLM GCNT2
GEMIN5 GEMIN6 GJA5 GPATCH4 GPD1L GRAMD2A GRWD1 GTPBP4 HIF1A HNRNPAB HSPA14 HSPA4 HSPE1 HSPH1 IDH3A IL12A IMP4 ISG20L2 IVD JPH1 KANK4 KBTBD6 KCNQ5 LARS2 LAS1L
LCP1 LIG3 LRIG3 LRP8 LTV1 LYAR LYSMD2 MAK16 MARS2 METTL1 MIEF1 MLKL MPP3 MRPL18 MRPL20 MRPL24 MRPL36 MRPS28 MRPS9 MRTO4 MSTO1 MTCL2 MTERF3 MTHFD1 MTRR
MYB NAF1 NARS2 NBEAP3 NDUFAF4 NEU3 NIP7 NKRF NKX1-2 NOL11 NOL6 NOLC1 NOM1 NOP14 NOP16 NOP2 NOP58 NOP9 NTPCR NUDC NUDT16 NUFIP1 NUP188 PA2G4 PAK1IP1
PBX1 PDCD11 PDCD2L PDP2 PFKM PLCH1 PNO1 PNP PNPO PNPT1 POLR1A POLR1B POLR1E POLR1H POLR3B POLR3E POLR3K PPIL1 PPRC1 PRLR PRMT3 PRMT5 PRPS1 PTGES PUM3
RANBP1 RBM19 RCC1 RCL1 RERG RIOK1 RIOX2 RPF2 RPIA RRP1B RRS1 RSAD1 RUVBL1 SART3 SCFD2 SCLY SELENOI SENP3 SFXN4 SIGMAR1 SLC12A8 SLC16A14 SLC19A2 SLC1A3 SLC25A15
SLC25A19 SLC25A33 SLC5A6 SLITRK4 SMAD6 SNRPEP4 SORD SRM SRSF7 STIP1 SUMO3 TANGO6 TAP2 TBC1D30 TEX2 TGFB2 TIMM17A TIMP3 TMEM97 TMT1A TOE1 TOMM40L TOMM5 TOR3A TPRG1
TRAP1 TRIM14 TRMT11 TSEN2 TTC4 TTI1 TWNK UCHL5 UCK2 UMPS UNC5C URB1 URB2 USP39 UTP14A UTP15 UTP20 WDR12 WDR3 WDR43 WDR46 WDR74 WDR77 ZNHIT6 ZSCAN31

Down-regulated or lower (250):
ABLIM3, ACER3, ADAM12, ADM, AFAP1L1, AHNAK, AHNAK2, ALDH1A3, ALDOC, ALPK3, ANG, ANGPTL4, ANKRD37, ANKZF1, ANO6, ARFGEF3, ARHGAP21, ARHGEF37, ARL4C, ARLN, ARNT2, ARRDC3, ARRDC4, ATL1, ATOSB,
ATP2B4, B3GNT5, BACE2, BACH1, BHLHE40, BNC1, BNIP3, BNIP3L, BTG1, C8orf58, CA12, CA9, CAMK2N1, CASP14, CCL28, CCN4, CCNG2, CD109, CD24, CD59, CD99, CDK19, CITED2, COL17A1, COX20,
COXFA4L2, CRYBG3, CSRP2, CYB5R2, DAPK2, DAPP1, DCBLD2, DEPP1, DNAH11, DPY19L1, DSP, DTNA, DUSP10, ECE1, EGFR, EGLN1, EGLN3, EHD2, ENO2, ERO1A, F2RL1, FAM135A, FAM162A, FAM47E-STBD1, FLNB,
FNBP1L, FOS, FOSL1, FOSL2, FYN, FZD8, GBE1, GJB2, GLCE, GOLGA7B, GPR146, GPRC5A, GYS1, HAS3, HHLA1, HK2, HLA-A, HLA-V, HMGA2, HTR7, IDS, IGFBP3, IGFBP5, IL1R2, INHBA,
INSIG2, IPMK, IRS2, ITGA2, ITGA5, ITPR1, JAG1, JOSD1, JUN, KANK1, KAT2B, KCNQ3, KCTD11, KDM3A, KDM5B, KHNYN, KIAA0319, KLF10, KLF6, KLF7, LAMA3, LDHA, LDHAP4, LINC03040, LNPK,
LOX, LOXL2, LRAT, LRATD1, LRRFIP1, LRRK1, MAF, MAP3K7CL, MEF2A, MGST3, MIDEAS, MIMS1, MKNK2, MNMIP1, MSANTD3, MXI1, NDRG1, NEBL, NFIL3, NOG, NRN1, NRP1, NT5E, NTAN1, OGA,
OLFML2A, OPTN, OTUB2, P4HA1, P4HA2, PADI2, PAM, PDGFC, PDK1, PDLIM1, PFKFB3, PFKFB4, PFKP, PGK1, PHEX, PIAS2, PKP2, PLAU, PLEKHA2, PLEKHA8P1, PLOD2, PNRC1, POFUT4, PPFIA4, PPP1R3B,
PPP2R5B, PRDM1, PTGS1, PTPRH, PTPRN, PTTG1IP, PYGL, RAB30, RAB8B, RCAN3, RIMKLA, RIOK3, RNASE4, RNF128, RNF141, RNF24, ROR1, RORA, RP11-1223D19.2, RP11-456N14.6, RP11-548H18.2, RP11-61L23.2, RSPH3, S100A10, SCGB3A2,
SDAD1P1, SDCBP2, SEC14L2, SEC61G, SERPINB1, SERPINB8, SFXN3, SH3BP2, SH3KBP1, SLC16A1, SLC1A1, SLC22A23, SLC2A1, SLC44A3-AS1, SLC6A6, SLITRK6, SMIM3, SOX9, STC1, STC2, SYDE1, SYTL2, TBC1D8, TCAF2, TGFA,
TGFBR1, TIPARP, TMEM44, TNFRSF11A, TNIP1, TP53INP2, TPBG, TREM1, TRIM36, TRIM9, TSPAN5, TUBA1A, TUFT1, TXNDC17, TXNIP, VEGFA, VEGFC, VIM, VLDLR, WASF2, WSB1, YEATS2, YPEL5, ZFP36L1, ZNF395
